Organism: Homo sapiens
Source: Enrichr library LINCS L1000 Chem Pert
Set type: genes differentially expressed after treatment with a drug or compound
Resource: https://clue.io/

Up-regulated or higher (169):
SERTAD2 HMGCS1 PARM1 SELE JUNB CRISPLD2 SERPINH1 MSX1 MCOLN1 BTG2 MAGEA6 DLX2 HSPA1A MAP1B SH3BP5 FOXO3 ODC1 PEA15 CCN2 TNFRSF12A IER2 CYLD MSMO1 GADD45B DUSP1
DNAJA1 ANXA5 CYP1B1 HGF MAP1LC3B AQP3 MICB KDM6B CDK5R1 RYBP CDKN1A COL2A1 MTSS1 RUBCNL HLA-DQA1 BAG3 ABHD4 UPP1 WSB1 ATP6V1G1 SCD IDI1 CYP51A1 STIP1 MLLT11
IGHM SQLE EZR KLHL24 FGF13 HSPD1 HSPB8 LDLR CCR7 FOSL1 DNAJB1 LBH ARC CHAC1 S100P IFI27 ATF4 CHIC2 ID2 IGLJ3 NR4A3 GADD45A DDIT3 APOD DHCR7
ETS1 ATF3 H2BC8 NR4A1 KCTD5 COL6A2 HSPB1 NPC1 ASNS RHOB CXCL13 MCL1 TPD52L2 UGDH GNPDA1 CEACAM5 GEM RNMT RRAGD RAD23B HSP90AB1 IGL EGR3 MAOA CCN1
INSIG1 SPAG9 UFD1 HECA RASA4 FXYD3 GABARAPL1 DNAJB2 DNAJB4 TUFT1 SERINC1 PHLDA2 TGFBI HBEGF ABHD3 RND3 ADM NEU1 MAFF MAGEA3 GATA2 FOSB PSAP PERP HSPA6
KLF4 JCHAIN JUN ABI1 EGR1 HSPA8 TRIB1 IFI6 SPATS2L TSC22D3 CDKN1C IGKC FHL2 TGFA IER5 CSRP2 GULP1 TIPARP ARG2 PMAIP1 RIOK3 P4HA2 HERPUD1 DUSP5 SPIB
IGKV1-5 LSS TUBB2B GPRC5A ISG20 KLF2 SDCBP FOS TUBB2A HSPH1 IDS SFN IGHD ZFP36 SC5D PELI1 PPP1R15A HMOX1 RND1

Down-regulated or lower (85):
ABCE1, ADD3, ALDH1A1, ARHGDIB, ASPM, AURKA, B3GNT1, BUB1, BUB1B, C3, CA12, CA2, CCNA2, CCNB2, CD24, CDC20, CDK1, CDKN2C, CENPA, CENPF, CFI, CHI3L1, CPS1, CTSC, CXADR,
CXCL2, DDIT4, DDX56, DLGAP5, EMX2, EREG, FAM107A, FGFR3, GBP1, GINS1, HEATR1, HMMR, IER3, IGFBP5, IMP3, KANK1, KCNJ16, KIF20A, KLHL9, KRT7, LAMB1, LGALS3BP, MAL, MRPL15, MRPS16,
MRTFB, MTERF3, MTHFD1, MUC16, MYH10, NEK2, NUP85, PAXIP1, PCNA, PDE4B, PLK1, POLR1C, PSD3, PSRC1, PXDN, RARRES1, RRS1, S100A8, SFRP1, SLC16A1, SOD2, SOX4, SPON1, SUV39H1, TCFL5,
TF, TGM2, TMT1A, TNFAIP6, TNS3, TOP2A, TRIAP1, TTK, U2SURP, ZFP36L2

Gene set: LJP005 HCC515 24H-withaferin-a-10
